# BRD-A68009927_-666_MCF7_6.0_h_10.0_um

Organism: Homo sapiens
Source: Harmonizome dataset LINCS L1000 CMAP Signatures of Differentially Expressed Genes for Small Molecules
Set type: small molecule perturbation
Association: gene-small molecule associations by differential expression of gene following small molecule perturbation
Measurement: gene expression by L1000 assay

Increased expression (15):
- COL6A2 (collagen type VI alpha 2 chain)
- CPE (carboxypeptidase E)
- EMP1 (epithelial membrane protein 1)
- FST (follistatin)
- GRB7 (growth factor receptor bound protein 7)
- HLA-DQA1 (major histocompatibility complex, class II, DQ alpha 1)
- MAOA (monoamine oxidase A)
- MDFIC (MyoD family inhibitor domain containing)
- ME2 (malic enzyme 2)
- MKNK1 (MAPK interacting serine/threonine kinase 1)
- NPTX2 (neuronal pentraxin 2)
- PRAME (PRAME nuclear receptor transcriptional regulator)
- RUBCNL (rubicon like autophagy enhancer)
- SCNN1A (sodium channel epithelial 1 subunit alpha)
- UGP2 (UDP-glucose pyrophosphorylase 2)

Decreased expression (15):
1060P11.3 DDIT4 FASTKD5 GCH1 KDM2A MMP7 MYC NOP56 NOTCH2 NR2F2 PIK3R1 SLC19A2 SMAD3 SMAD7 SRC
